Gene list: Edoxaban
Species: Homo sapiens
Database: Enrichr library LINCS L1000 Chem Pert Consensus Sigs
Set type: genes differentially expressed after treatment with a drug or compound
Resource: https://maayanlab.cloud/sigcom-lincs/#/Download

Up-regulated or higher (245):
CILP, NLRP2, EIF3K, ENO1, HSPG2, EFNB2, RIC8A, DLC1, TRIM44, FXYD5, TGM2, DPYSL3, BICC1, GRK5, DNM1, AKR1B1, SAMD4A, CRIM1, SLC3A1, MRPL23, FCN3, TAGLN2, POGK, KCTD12, LPIN1,
ID1, DTX4, TGFB1, PBX3, NDRG1, ASCL1, LDHA, PLIN1, TNFSF13, HEG1, CALCA, PRMT1, RAB3B, DLL3, CLEC7A, MECOM, ZBED5, GAPDH, ANXA3, PIK3CD, TIMP3, CD151, TNFAIP2, MSL1, ACKR3,
SV2A, SFTPB, INTS3, NPEPL1, IPO7, PERP, VPS72, CASD1, AREG, NKX2-1, TPI1, ANXA4, FXYD2, IGSF3, TUBB4B, FEZ1, GPI, POLR2E, CYTIP, AOC3, PMM2, BMP4, CDC42BPB, FUS, SULF1,
UCHL1, ENG, PCNA, BANF1, CD52, TIMP1, PTP4A3, TMED9, CALB1, TBX2, AURKB, PKD2, NAP1L4, FHL1, POLR2L, TMEM230, SPINK2, GLS, LHFPL6, SEMA3C, CHEK1, TALDO1, CAVIN1, AMOTL2, AMIGO2,
IRF4, ADGRG6, NUDT9, FBLN5, MC4R, SFTPA2, ADGRE5, LRRN3, ARAP1, C1RL, PRELP, BEX4, SPINT2, ANK3, RASGRP3, ATP8B1, ABCC3, NDNF, DAB2, TBXAS1, ALDH2, ADIPOQ, MARCKS, OAZ1, GPX3,
FAM13A, PSG5, LY96, ITGBL1, TNS3, G0S2, LMNB2, COMP, BTBD3, FLRT3, PFKL, TGFBR2, PPP1CB, PLS3, LITAF, SPP1, TMEM214, GAS2, PIEZO1, HOXB13, FHOD3, ANXA13, EDN1, COL4A3, COL8A1,
MAGEA4, MMP12, ARHGAP22, FLNA, MPRIP, GSTP1, CDH13, HSPA8, EEF2, JAG1, TRIM68, MARCO, CCR7, NRP1, SPRY1, LTBP2, NNAT, F2R, TIE1, SIRT3, AQP1, ACTB, PHACTR2, KDELR1, HEBP2,
CXCL2, DSP, JUP, MFAP5, UQCRFS1, DSTN, LAMB1, ADH1B, SORBS3, SLIT2, CCDC28B, LUM, PTGIS, SCGB1A1, SLC25A6, SOCS2, FBN1, BMP2, TFRC, BGN, SRSF5, FABP4, CYP1B1, AMPD3, ARSJ,
RBCK1, FXYD6, LIMCH1, SHB, DKK3, LAPTM4B, RALYL, RTL8C, PRR7, SF1, PGK1, ACSL3, LGALS2, TSPO, SQLE, SLAMF1, MMP2, FCGR2B, NDUFA10, CCND2, EPS8L2, EIF3F, ELN, DEAF1, RPS16,
QPCT, SFRP4, ITGB1BP1, HOXB2, DAPK1, ARL6IP5, PGAM1, PKM, NFKBIE, SGK1, SLIT3, SPARC, CASP10, SNRPB, MYH10, SPAG16, HLA-DQA1, CCN5, ALDOA, LDHB

Down-regulated or lower (248):
A1CF AADAC ABCC5 ABCD3 ABHD5 ACSL5 ADH5 ADIRF ALAS2 ALDH3A1 AMDHD2 ANPEP ANXA1 APOA1 APOA2 APOB APOC2 APOC3 ARAP2 ARG1 ARID4B ARL4A ARL8B ASS1 ATP6V1C1
AZGP1 BAZ1A BLVRB C1QTNF3 CA12 CA2 CAP2 CASP7 CDC20 CDKN2A CEACAM1 CFB CHL1 CHMP6 CHPT1 CLCA4 CLU CNN3 COBL COL5A2 CRABP2 CSRP2 CSTA CXCL14 CYP2E1
DAXX DCLK1 DDX10 DHRS2 DHRS9 DIO2 DLK1 DNAJC12 DPP4 DYRK3 E2F2 ECI2 EDEM1 EDN3 EGR3 EMX2 ENPP1 ERBIN ERGIC2 ESR1 FCGBP FGF13 FKBP4 FKBP5 FMO5
FXYD3 GALNT1 GATM GC GCLM GDF15 GFOD1 GLUL GNAI1 GOLM1 GOLT1B GPM6B GREB1 GRIA2 HEPH HLF HMOX1 HOMER2 HPSE HSD11B2 HSD17B6 HSPB8 HTATIP2 IFI16 IFI27
IFI44 IFI44L IFI6 IFIT1 IGFBP5 IL17RB IL1R1 INSR ISG15 ISG20 ITPR1 KIN KLHL21 KLK6 KLK7 KRT19 LAMP5 LEF1 LGALS3 LMO2 LRIF1 LTF MAFB MAOB MDK
MID1 MMP11 MOCOS MT1E MT1F MT1G MT1H MT1HL1 MT1M MT1X MT2A MX1 MXI1 MYBPC1 MYLK NAV3 NHERF1 NMI NPY1R NTRK2 OLFML3 OSR2 P2RX5 PARP12 PCSK6
PDLIM3 PDZK1 PEG3 PGBD5 PLAAT4 PLEKHA5 PMAIP1 PPP3CA PRDX2 PRKACB PRKCB PRPF18 PRR15L PTPRG PTPRN2 PYROXD1 RAD51C RBM34 RBP1 RCAN1 RELB RGS2 RND3 ROBO1 RPS4Y1
RPS6KA5 RTCA RUBCNL RUNX3 S100A14 S100P SAT1 SATB2 SCGB1D2 SCGB2A1 SCGB2A2 SECTM1 SELENBP1 SELENOP SERPINA1 SERPINA3 SERPINA5 SERPINA6 SERPINB1 SERPINB2 SERPINC1 SERPIND1 SERPINF1 SH3BGR SHC1
SIAH2 SLC16A1 SLC16A6 SLC19A2 SLC2A10 SLC30A1 SLC35A3 SLC38A1 SLC39A8 SLC4A4 SLK SMAD1 SMAD2 SORD SOWAHC SPARCL1 SPINK5 SPON2 STK17A STOM STXBP2 SYT1 TBC1D9 TEX10 TF
TFF3 TMPRSS3 TMT1A TNNT1 TOM1L1 TPBG TPK1 TRH TSC22D1 TSPAN5 TSPAN7 TUT7 TYMP UGDH UGT2B28 UPF2 VTN XK YPEL1 ZBTB16 ZDHHC6 ZHX2 ZNF516
